Organism: Homo sapiens
Source: CM4AI KOLF21J CRISPRi Gene Perturbation Atlas, Harmonizome

Up-regulated genes (212):
FOXF1, GFRA4, FPR3, HILPDA, C5orf46, TFAP2D, TUBA3D, CITED1, GRP, NHERF4, TNFSF15, ASGR2, CFAP107, CCDC42, FFAR1, KCNN4, CLEC14A, H2BW1, PSG8, OCSTAMP, IDUA, AVPR1B, NT5C1A, PRM1, REP15,
PRSS57, MRPL46, ACVR2B, IL1RN, PRICKLE4, GEMIN5, GFAP, GBP6, NRCAM, MPL, MORN3, GPR55, TUBB8, POU2AF1, CD3E, CCL27, ACOX2, HEATR9, PCDHB16, FNDC8, EBF1, PKD2L1, LRRC69, SMIM5, GFI1B,
FAM107B, PPP1R14D, TRAPPC2, CPAP, PAPOLB, ANKRD30B, ALX1, C4orf46, PLCH2, DIPK2B, TAS2R19, CTXND2, ST6GALNAC1, ATP2A3, PLAAT2, KLLN, RUVBL2, STAT5B, CCDC170, LAIR1, ASB7, FOSB, FERMT1, POSTN, CYP2E1,
PITX1, SLC2A1, SLC46A3, ZG16B, HEPN1, UTS2, CEP89, DDX4, FOXP3, LOC124903233, KRT3, DAO, OR2L5, NT5DC1, FGF9, C2orf81, BFSP2, PHACTR3, LOC124906010, HEPHL1, DLL4, DNAJC25, OR14A2, CYP4A22, R3HDML,
GARIN6, FIMP1, FCGR2B, MAP3K7CL, APOH, CFDP1, CACNA1S, ZNF383, TLR6, TMEM132D, OTUD6A, ALDOB, SRPK3, FMO1, G3BP1, DYTN, CTXND1, LOC107986837, PNPLA1, ZNF419, ZNF273, RBP3, VNN2, FFAR4, PLA2G4F,
CYP24A1, ACSS1, MS4A15, VPS4A, TLR7, LRRC74B, IL16, ORM2, TMEM40, CHD9, IL17RA, MAB21L3, SEC23IP, KRIT1, UQCRHL, STING1, FIBIN, SDR16C5, GNAT1, ITSN2, CDC123, GPR37L1, MYOC, FER1L6, SNAI2,
MORC1, ANKS4B, FMR1NB, IL2RA, CLNK, ASXL2, POTEE, ONECUT3, DDX60L, CALHM1, LAPTM5, CFAP54, CD8B, LOC124900192, TMEM62, ELOVL3, OR2AG1, PRG4, ARMH2, ABCA9, TWIST1, C16orf78, IL26, PDZD8, ST3GAL3,
MRPS22, RNASE11, OR1C1, OR3A3, TRAPPC3L, BPIFC, CELA3B, CCDC197, FAIM2, EPPIN, RC3H2, AMH, IGFBPL1, COX4I2, EHBP1, SLCO1B3, CEACAM16, DSPP, ADAM7, QRFP, SLCO1C1, TMEM151B, PPBP, TFF2, NPPA,
IFITM10, CFP, AIPL1, CYP4A11, EXTL1, IFT52, MIX23, STEAP4, HTR1E, ASB5, CFHR3, TMEM119

Silenced gene: CERS4
